Gene set: BRD-K38946705
Species: Homo sapiens
Database: Harmonizome dataset LINCS L1000 CMAP Chemical Perturbation Consensus Signatures
Set type: small molecule perturbation
Association: gene-small molecule associations by differential expression of gene following small molecule perturbation
Measurement: gene expression by L1000 assay

Increased expression (188):
TRAM2 WDR59 TNFAIP1 ZSWIM1 PLCB2 CST4 PTPN12 NEMF TMCO6 WWC3 TRMT13 FADD PMS1 GALT WDR77 RPS23 MUS81 EEF2KMT KDM8 TRAF5 ROR1 SCARA3 TMC6 CRIM1 FAM124B
EXOC2 TRIM44 ELK4 FSCN1 SFTPA2 STX17 SIK2 MTMR2 CST1 MYH10 DPYD NF1 SFTPB CFAP74 ABI2 UPF3A PAFAH1B1 STAT6 NLRP1 GCFC2 ATXN8OS DPAGT1 JRKL FAM86B1 ZNHIT6
GSDME EXTL2 RHBDF1 REV1 GSE1 EHBP1 CSTPP1 RPL41 PRKCQ STX6 OR2F1 MDFIC MLLT11 SNAPC5 CDC42BPB INTS9 CEP170 PAAF1 TNFSF12 PKP4 NEK9 FAM149B1 LARS2 SLC34A2 GBP1
SENP3 SUCLG2 DELE1 TMEM43 IGFBP4 MAPK14 ZNF512B DDX19A SUGP2 DNAJC24 TCEA2 COQ9 GTF2IRD1 AVEN CTBP1 BACE1 KYAT1 ARMCX2 SPAG16 EIF4ENIF1 CAPN2 RWDD3 MRE11 CSAD WDR3
ASXL2 KAT6B CDC42BPA MDN1 MED22 UBL4A TFAP4 TSEN2 STX16 VGLL3 SMAD6 TTC31 OR1G1 TRIM32 DPH2 CSN2 PSMD7 TNS2 METTL13 TP63 NTS STRN3 ANKS1A STRA6 GSAP
WIPF1 APOL1 PHKB SLC35E1 MAU2 ZHX3 TLE2 PPP4R1 MMS19 OBSL1 PCID2 TSKU ZBED5 MMACHC DDX23 SMARCC2 CD248 SLC29A2 IFT38 R3HDM2 TGFB1I1 CST2 HEG1 PKD2 CYP2C19
PDGFRB MTMR1 LBR ATXN2 IL27RA VPS54 PLXNA1 GLYR1 COA4 SZT2 AUTS2 HIP1 RNF170 BTN3A3 ZNF141 SLC25A24 BRD3 MXRA8 COL1A1 DOCK2 INPP1 ACSM3 PTPN9 RPL23A CUTC
RPS18 ZNF276 MON2 NOL6 MPI ARID1A C3orf18 LTBP2 BTN3A2 LSM6 TGOLN2 MRPL3 ARHGEF17

Decreased expression (147):
SERPINA3, EIF4A3, MAGEB2, DCXR, RBMXL2, ATP6V0B, KCNE4, NOSIP, GNAI2, SIRT7, NEU1, PCYT2, LMAN2, MAOB, CDKN1A, PEG10, PNP, C3orf52, BZW2, ARL6IP1, P4HB, UBE2S, ARL8B, RGS2, MICA,
CT55, FAR2, RBBP5, STMN1, NME1, RUNDC3B, ANKHD1, ADIPOR1, EIF5A2, NOCT, MAP2K3, VCPIP1, PSAP, TBPL1, TMCO1, ACOT7, CDKN2D, ACSL3, TRPM4, HMOX1, TKTL1, NOL3, ZNF394, CCDC28A, BUD31,
HDAC5, ELAVL4, SAP18, OSER1, ATF3, GID8, CHIC2, MYH15, SYBU, ELF1, LRRFIP2, HBP1, IDI1, KITLG, EMC3, COX6A2, PTPRH, MICB, YIPF1, CCNG2, NTSR1, TUBA1A, ZSCAN5A, POLR2J, GPATCH3,
H2AC25, KLHL11, RBM38, GLB1, PIGA, TAX1BP1, DNAJB1, S100A14, GPR17, SBNO1, CEP131, L1CAM, ATP6V0C, H3-3B, DNAJC1, PRPH, CFAP20, TUFT1, ZNF165, HRK, TENT5A, TSGA10, ZNHIT1, NANS, CHPT1,
MAP1LC3B, GLRX5, ELOVL4, PLOD3, CDR2, CLK3, WDR25, CRAT, PACC1, FHL1, RAPGEF4, VDAC2, ZNF10, RORA, OSTM1, GAGE1, USPL1, PPP1CC, OAZ2, NCAPH2, TGM3, MACO1, CDC34, NUP58, UGCG,
MRPL12, TUBB4A, PPP4R4, CDK7, IP6K2, F3, TENT5C, RETREG1, NAPA, EIF1B, CIRBP, EPX, RNF10, CEBPG, MOSPD1, TAGLN3, LGALS4, SERPINA5, ATP6V1C1, OAZ1, SLC4A8, PDCD4
